Organism: Homo sapiens
Source: Enrichr library LINCS L1000 Chem Pert
Set type: genes differentially expressed after treatment with a drug or compound
Resource: https://clue.io/

Up-regulated or higher (84):
- DTNA (dystrobrevin alpha)
- MAU2 (MAU2 sister chromatid cohesion factor)
- CAPZA2 (capping actin protein of muscle Z-line subunit alpha 2)
- PRY (PTPN13 like Y-linked)
- APOE (apolipoprotein E)
- HEY1 (hes related family bHLH transcription factor with YRPW motif 1)
- RAB11FIP2 (RAB11 family interacting protein 2)
- ITGA2 (integrin subunit alpha 2)
- IGHM (immunoglobulin heavy constant mu)
- BIN3 (bridging integrator 3)
- REEP4 (receptor accessory protein 4)
- ZFP36 (ZFP36 zinc finger CCCH-type)
- PAGR1 (PAXIP1 associated glutamate rich protein 1)
- ARID4B (AT-rich interaction domain 4B)
- HEMK1 (HemK methyltransferase 1, mitochondrial release factors N(5)-glutamine)
- CCKBR (cholecystokinin B receptor)
- KLHL35 (kelch like family member 35)
- EPS8 (EGFR pathway substrate 8, signaling adaptor)
- CALCRL (calcitonin receptor like receptor)
- KHDRBS3 (KH RNA binding domain containing, signal transduction associated 3)
- RARB (retinoic acid receptor beta)
- PHGDH (phosphoglycerate dehydrogenase)
- KAT7 (lysine acetyltransferase 7)
- CYP4A11 (cytochrome P450 family 4 subfamily A member 11)
- ARHGAP22 (Rho GTPase activating protein 22)
- ZNF586 (zinc finger protein 586)
- SLC27A3 (solute carrier family 27 member 3)
- ABCD3 (ATP binding cassette subfamily D member 3)
- VAMP2 (vesicle associated membrane protein 2)
- CRY2 (cryptochrome circadian regulator 2)
- SQOR (sulfide quinone oxidoreductase)
- CLIP1 (CAP-Gly domain containing linker protein 1)
- IL13RA1 (interleukin 13 receptor subunit alpha 1)
- FKBP1A (FKBP prolyl isomerase 1A)
- STX1A (syntaxin 1A)
- CRTC3 (CREB regulated transcription coactivator 3)
- HADHA (hydroxyacyl-CoA dehydrogenase trifunctional multienzyme complex subunit alpha)
- ATN1 (atrophin 1)
- OASL (2'-5'-oligoadenylate synthetase like)
- ITFG2 (integrin alpha FG-GAP repeat containing 2)
- CD80 (CD80 molecule)
- BAP1 (BRCA1 associated deubiquitinase 1)
- CD44 (CD44 molecule (IN blood group))
- ARHGAP19 (Rho GTPase activating protein 19)
- DNTTIP2 (deoxynucleotidyltransferase terminal interacting protein 2)
- ARL6IP1 (ARL6 interacting reticulophagy regulator 1)
- IMPG1 (interphotoreceptor matrix proteoglycan 1)
- SMYD3 (SET and MYND domain containing 3)
- LOX (lysyl oxidase)
- TAF4 (TATA-box binding protein associated factor 4)
- ASRGL1 (asparaginase and isoaspartyl peptidase 1)
- GAS2 (growth arrest specific 2)
- DPF2 (double PHD fingers 2)
- ADH5 (alcohol dehydrogenase 5 (class III), chi polypeptide)
- HAVCR1 (hepatitis A virus cellular receptor 1)
- RREB1 (ras responsive element binding protein 1)
- UBR7 (ubiquitin protein ligase E3 component n-recognin 7)
- ADRA1A (adrenoceptor alpha 1A)
- GNA15 (G protein subunit alpha 15)
- TSEN2 (tRNA splicing endonuclease subunit 2)
- CD4 (CD4 molecule)
- NPBWR2 (neuropeptides B and W receptor 2)
- PTK2B (protein tyrosine kinase 2 beta)
- MYO1F (myosin IF)
- AURKA (aurora kinase A)
- NTRK2 (neurotrophic receptor tyrosine kinase 2)
- UTP14A (UTP14A small subunit processome component)
- RER1 (retention in endoplasmic reticulum sorting receptor 1)
- PLEKHH3 (pleckstrin homology, MyTH4 and FERM domain containing H3)
- DMWD (DM1 locus, WD repeat containing)
- NPEPL1 (aminopeptidase like 1)
- TDRD3 (tudor domain containing 3)
- HNRNPH2 (heterogeneous nuclear ribonucleoprotein H2)
- IL16 (interleukin 16)
- PMP22 (peripheral myelin protein 22)
- RPA1 (replication protein A1)
- CLEC16A (C-type lectin domain containing 16A)
- SOX11 (SRY-box transcription factor 11)
- NR3C1 (nuclear receptor subfamily 3 group C member 1)
- ASXL2 (ASXL transcriptional regulator 2)
- ELAC2 (elaC ribonuclease Z 2)
- SMNDC1 (survival motor neuron domain containing 1)
- LMO4 (LIM domain only 4)
- HGF (hepatocyte growth factor)

Down-regulated or lower (44):
ADAM28, AJAP1, AKR1C1, AQP1, ARID5B, ASAP3, ASGR2, ATP2A3, ATP6V0C, BAMBI, BAX, BHLHE40, C2orf72, CACNB1, CDT1, CERS4, CHIC2, CLDN7, CLN3, CNTLN, COL19A1, COPS8, CUL4A, DEPDC5, DICER1,
DR1, DRAM1, EIF3M, EMC7, ERN1, ETF1, FOXD2, FPGS, ITGBL1, KNL1, MIR9-1HG, NGRN, PYGL, RAB21, SGSH, UBE2J1, ZNF821, ZNF83, ZNF862

Gene set: CPC006 EFO27 6H-parthenolide-20.0
